AT7519_SNU-423
Homo sapiens, Harmonizome dataset Tahoe Therapeutics Tahoe 100M Perturbation Atlas

AT7519 perturbation in SNU-423 cell line (Tahoe Therapeutics)

Set type: drug perturbation
Association: gene-drug perturbation associations by differential expression of gene following drug perturbation
Measurement: gene expression by RNA-seq

Increased expression (100):
- VIM (vimentin)
- IGFBP3 (insulin like growth factor binding protein 3)
- KCNMA1 (potassium calcium-activated channel subfamily M alpha 1)
- GLIS3 (GLIS family zinc finger 3)
- IQCJ-SCHIP1 (IQCJ-SCHIP1 readthrough)
- FTH1 (ferritin heavy chain 1)
- GAPDH (glyceraldehyde-3-phosphate dehydrogenase)
- CD44 (CD44 molecule (IN blood group))
- COL6A3 (collagen type VI alpha 3 chain)
- HMGA2 (high mobility group AT-hook 2)
- B2M (beta-2-microglobulin)
- AKAP12 (A-kinase anchoring protein 12)
- HDAC9 (histone deacetylase 9)
- LDHA (lactate dehydrogenase A)
- EEF2 (eukaryotic translation elongation factor 2)
- CALR (calreticulin)
- EXT1 (exostosin glycosyltransferase 1)
- CDH13 (cadherin 13)
- FTL (ferritin light chain)
- HLA-B (major histocompatibility complex, class I, B)
- FN1 (fibronectin 1)
- MARCKS (myristoylated alanine rich protein kinase C substrate)
- VEGFA (vascular endothelial growth factor A)
- VCAN (versican)
- GRIN2A (glutamate ionotropic receptor NMDA type subunit 2A)
- HLA-E (major histocompatibility complex, class I, E)
- MAGI2 (membrane associated guanylate kinase, WW and PDZ domain containing 2)
- HSPA5 (heat shock protein family A (Hsp70) member 5)
- IMMP2L (inner mitochondrial membrane peptidase subunit 2)
- AHNAK (AHNAK nucleoprotein)
- AGAP1 (ArfGAP with GTPase domain, ankyrin repeat and PH domain 1)
- PGK1 (phosphoglycerate kinase 1)
- COL5A1 (collagen type V alpha 1 chain)
- MACF1 (microtubule actin crosslinking factor 1)
- HSP90B1 (heat shock protein 90 beta family member 1)
- IER3 (immediate early response 3)
- ASPH (aspartate beta-hydroxylase)
- HLA-A (major histocompatibility complex, class I, A)
- PLIN2 (perilipin 2)
- SFTPA2 (surfactant protein A2)
- RND3 (Rho family GTPase 3)
- SQSTM1 (sequestosome 1)
- NHS (NHS actin remodeling regulator)
- ZSWIM6 (zinc finger SWIM-type containing 6)
- ENO1 (enolase 1)
- ATXN1 (ataxin 1)
- CANX (calnexin)
- RNF213 (ring finger protein 213)
- ANKS1B (ankyrin repeat and sterile alpha motif domain containing 1B)
- PLOD2 (procollagen-lysine,2-oxoglutarate 5-dioxygenase 2)
- P4HB (prolyl 4-hydroxylase subunit beta)
- INTS6 (integrator complex subunit 6)
- EPAS1 (endothelial PAS domain protein 1)
- ITGA2 (integrin subunit alpha 2)
- ZBTB38 (zinc finger and BTB domain containing 38)
- BNIP3 (BCL2 interacting protein 3)
- TMSB4X (thymosin beta 4 X-linked)
- PHLDA1 (pleckstrin homology like domain family A member 1)
- ABCA1 (ATP binding cassette subfamily A member 1)
- TANC2 (tetratricopeptide repeat, ankyrin repeat and coiled-coil containing 2)
- SLC38A2 (solute carrier family 38 member 2)
- ZFP36L1 (ZFP36 like 1 zinc finger CCCH-type)
- BICC1 (BicC family RNA binding protein 1)
- ZBTB20 (zinc finger and BTB domain containing 20)
- ZMYND8 (zinc finger MYND-type containing 8)
- NAV1 (neuron navigator 1)
- SFRP1 (secreted frizzled related protein 1)
- BTG1 (BTG anti-proliferation factor 1)
- RPS4X (ribosomal protein S4 X-linked)
- GNB1 (G protein subunit beta 1)
- VCL (vinculin)
- CTSB (cathepsin B)
- RAB7A (RAB7A, member RAS oncogene family)
- DIAPH2 (diaphanous related formin 2)
- EEF1A1 (eukaryotic translation elongation factor 1 alpha 1)
- EGFR (epidermal growth factor receptor)
- LPP (LIM domain containing preferred translocation partner in lipoma)
- EGR1 (early growth response 1)
- LAMC1 (laminin subunit gamma 1)
- TMEM132D (transmembrane protein 132D)
- SLC2A1 (solute carrier family 2 member 1)
- PAPPA (pappalysin 1)
- CAMK1D (calcium/calmodulin dependent protein kinase ID)
- IFITM3 (interferon induced transmembrane protein 3)
- PNRC1 (proline rich nuclear receptor coactivator 1)
- P4HA2 (prolyl 4-hydroxylase subunit alpha 2)
- FAM20C (FAM20C golgi associated secretory pathway kinase)
- EFNA5 (ephrin A5)
- COL7A1 (collagen type VII alpha 1 chain)
- PTPRK (protein tyrosine phosphatase receptor type K)
- NR3C1 (nuclear receptor subfamily 3 group C member 1)
- CITED2 (Cbp/p300 interacting transactivator with ED-rich tail 2)
- ITGA3 (integrin subunit alpha 3)
- NDRG1 (N-myc downstream regulated 1)
- FBXO32 (F-box protein 32)
- INHBA (inhibin subunit beta A)
- AFF3 (ALF transcription elongation factor 3)
- ZHX2 (zinc fingers and homeoboxes 2)
- TRIM55 (tripartite motif containing 55)
- ACTG1 (actin gamma 1)

Decreased expression (100):
- NAMPT (nicotinamide phosphoribosyltransferase)
- ELL2 (elongation factor for RNA polymerase II 2)
- SPAG9 (sperm associated antigen 9)
- TOP2A (DNA topoisomerase II alpha)
- ITGB1 (integrin subunit beta 1)
- NAV2 (neuron navigator 2)
- MKI67 (marker of proliferation Ki-67)
- RTN4 (reticulon 4)
- CENPF (centromere protein F)
- STAT1 (signal transducer and activator of transcription 1)
- RPS2 (ribosomal protein S2)
- HIF1A (hypoxia inducible factor 1 subunit alpha)
- ANLN (anillin, actin binding protein)
- DCBLD2 (discoidin, CUB and LCCL domain containing 2)
- OGA (O-GlcNAcase)
- MT2A (metallothionein 2A)
- CTNNB1 (catenin beta 1)
- UGCG (UDP-glucose ceramide glucosyltransferase)
- ARRDC3 (arrestin domain containing 3)
- MSN (moesin)
- CKAP5 (cytoskeleton associated protein 5)
- TNIP1 (TNFAIP3 interacting protein 1)
- KIF4A (kinesin family member 4A)
- ZNF292 (zinc finger protein 292)
- SBF2 (SET binding factor 2)
- NPM1 (nucleophosmin 1)
- DUSP5 (dual specificity phosphatase 5)
- HNRNPA2B1 (heterogeneous nuclear ribonucleoprotein A2/B1)
- TPX2 (TPX2 microtubule nucleation factor)
- RB1CC1 (RB1 inducible coiled-coil 1)
- UBA6 (ubiquitin like modifier activating enzyme 6)
- ESYT2 (extended synaptotagmin 2)
- AFDN (afadin, adherens junction formation factor)
- CALM2 (calmodulin 2)
- PHIP (PHIP subunit of CUL4-Ring ligase complex)
- POLR2A (RNA polymerase II subunit A)
- GOLGA4 (golgin A4)
- CDCP1 (CUB domain containing protein 1)
- CCNL1 (cyclin L1)
- TMEM41B (transmembrane protein 41B)
- PNISR (PNN interacting serine and arginine rich protein)
- RBM39 (RNA binding motif protein 39)
- XPO1 (exportin 1)
- JMJD1C (jumonji domain containing 1C)
- PRR11 (proline rich 11)
- SYAP1 (synapse associated protein 1)
- BIRC2 (baculoviral IAP repeat containing 2)
- NUCKS1 (nuclear casein kinase and cyclin dependent kinase substrate 1)
- DIAPH3 (diaphanous related formin 3)
- RASA2 (RAS p21 protein activator 2)
- PHLDB2 (pleckstrin homology like domain family B member 2)
- MAP3K2 (mitogen-activated protein kinase kinase kinase 2)
- PLPP6 (phospholipid phosphatase 6)
- KDM3A (lysine demethylase 3A)
- TENT5A (terminal nucleotidyltransferase 5A)
- PTBP3 (polypyrimidine tract binding protein 3)
- ASPM (assembly factor for spindle microtubules)
- GAS2L3 (growth arrest specific 2 like 3)
- RAB6A (RAB6A, member RAS oncogene family)
- ERRFI1 (ERBB receptor feedback inhibitor 1)
- ZFC3H1 (zinc finger C3H1-type containing)
- LCORL (ligand dependent nuclear receptor corepressor like)
- PCBP2 (poly(rC) binding protein 2)
- KLF7 (KLF transcription factor 7)
- FNDC3B (fibronectin type III domain containing 3B)
- PTMA (prothymosin alpha)
- TRAF3IP2 (TRAF3 interacting protein 2)
- CDKN2A (cyclin dependent kinase inhibitor 2A)
- BCLAF1 (BCL2 associated transcription factor 1)
- MATR3 (matrin 3)
- ABCA5 (ATP binding cassette subfamily A member 5)
- SET (SET nuclear proto-oncogene)
- MIS18BP1 (MIS18 binding protein 1)
- FHIP1A (FHF complex subunit HOOK interacting protein 1A)
- LUC7L3 (LUC7 like 3 pre-mRNA splicing factor)
- PTBP2 (polypyrimidine tract binding protein 2)
- ICAM1 (intercellular adhesion molecule 1)
- TXNRD1 (thioredoxin reductase 1)
- ADM (adrenomedullin)
- NT5C2 (5'-nucleotidase, cytosolic II)
- ATP13A3 (ATPase 13A3)
- PRKDC (protein kinase, DNA-activated, catalytic subunit)
- WSB1 (WD repeat and SOCS box containing 1)
- NEK7 (NIMA related kinase 7)
- SMC4 (structural maintenance of chromosomes 4)
- KIF11 (kinesin family member 11)
- UBR2 (ubiquitin protein ligase E3 component n-recognin 2)
- SRP54 (signal recognition particle 54)
- USP47 (ubiquitin specific peptidase 47)
- DENND4C (DENN domain containing 4C)
- SERINC1 (serine incorporator 1)
- CKAP2 (cytoskeleton associated protein 2)
- RPS18 (ribosomal protein S18)
- ARF4 (ARF GTPase 4)
- ECPAS (Ecm29 proteasome adaptor and scaffold)
- USP12 (ubiquitin specific peptidase 12)
- NUP58 (nucleoporin 58)
- BCKDHB (branched chain keto acid dehydrogenase E1 subunit beta)
- MYH9 (myosin heavy chain 9)
- KMT2E (lysine methyltransferase 2E (inactive))
